Gene list: MMP9
Species: Homo sapiens
Database: Harmonizome dataset LINCS L1000 CMAP CRISPR Knockout Consensus Signatures
Description: matrix metallopeptidase 9. Proteins of the matrix metalloproteinase (MMP) family are involved in the breakdown of extracellular matrix in normal physiological processes, such as embryonic development, reproduction, and tissue remodeling, as well as in disease processes, such as arthritis and metastasis. Most MMP's are secreted as inactive proproteins which are activated when cleaved by extracellular proteinases. The enzyme encoded by this gene degrades type IV and V collagens. Studies in rhesus monkeys suggest that the enzyme is involved in IL-8-induced mobilization of hematopoietic progenitor cells from bone marrow, and murine studies suggest a role in tumor-associated tissue remodeling. [provided by RefSeq, Jul 2008] (NCBI Entrez Gene Database, 4318)
Link: https://ncbi.nlm.nih.gov/gene/4318
Set type: gene perturbation
Association: gene-gene associations by differential expression of gene A following perturbation of gene B
Measurement: gene expression by L1000 assay

Increased expression (249):
AKR1B10, IKBKE, AQP3, PI3, CA12, RARRES1, HPGD, CXCL5, AMDHD2, GPX2, SERPINB3, MAGEA3, FXYD3, TENT5A, ACTG2, JCHAIN, XIC, TCN1, STK10, SFRP1, S100A7, UGT2B17, TMEM45A, DHRS2, FCGBP,
SERPINB2, MEF2C, CSTA, COL4A5, HOPX, CA2, SIK1, AKAP12, PCK2, LGALS4, TRIM14, ABCG2, TFAP2C, COL4A6, SPRR1B, CLCA2, CRYBG1, AGR2, POF1B, SERPINB4, NDNF, PAK1, HSD17B2, INAVA, EDN3,
NTS, TPD52, KLF4, PDGFRA, PTPRZ1, SPRR2B, CSRP3, C3, ZNF589, PODXL, LGALS3BP, RFTN1, GATA6, FABP7, C1S, DSG3, RGS13, KRT6A, SLPI, SPRR3, HOXB7, SPRR1A, ROBO1, TSPAN8, ARL14,
S100A8, CRCT1, PYCARD, GCNT3, ANXA4, ITPRID2, CEACAM6, AHNAK, MRC2, WT1, FXYD5, CENPE, NR2F1, CFH, TRAF3IP2, MYOF, GPRC5A, LYPD3, SNAP25, CLCA4, SCPEP1, CNTN1, TRPA1, TMEM100, SI,
UPK1B, DUSP5, FEZ1, PIP5K1B, BST2, ADAMDEC1, BMP2, KRT17, TSPAN3, GSTA1, PMP22, CREB3L2, DDX3X, TRIM16, IFI16, KANK1, DCHS1, MCL1, ELK3, S100A10, PRSS3, COPS7A, GAS1, DEFA5, MUC4,
CARMIL1, LIMD1, ATP10B, TRANK1, PRDX1, NEAT1, TM4SF20, GPM6A, DMD, KRT16, CASP7, CHP1, FAR2, FGFBP1, TCF21, RUNX3, CLTB, CEACAM7, CASP10, PAPSS2, KLF5, CCND2, GJA1, MEIS2, GALNT14,
DEFB4A, TGM1, SNHG14, CD59, SCGB1A1, IVL, CALB1, OGT, HGF, CDH17, BAMBI, IGF2BP3, TFF1, MAGEA12, LAD1, CTSK, STX16, NLRP2, SERPINB7, ALDH3B2, GCH1, SUB1, CALML3, TNFRSF17, ITK,
CXCL6, SMPDL3A, MAGEA1, SPINK1, DROSHA, KRT13, PARP12, MUC5B, KRT20, EZR, MFAP4, AKR1B1, LAMA2, OLFML1, TPH1, PCSK1, PIP, SERPINB5, KYNU, STC1, CLINT1, SST, SLC20A1, DSC2, EDNRA,
HOXB6, ENPEP, SYNM, FAM3C, COL15A1, OXA1L, MBOAT2, PCSK5, ITGA8, ANGPT2, ITGA6, FOXF1, ZNF750, FOXN3, GYPC, CCL20, ALDH3A1, SRSF1, HACD1, SPINK5, S100A9, ADCY7, SGK1, SAMHD1, RRAD,
PLCE1, TPM2, ASS1, C7, CHP2, IDH1, TP63, CTSE, SLC25A24, RND3, TM4SF4, CALCOCO2, PTGER2, CRABP2, IFI27, GCLM, VNN1, ARHGEF12, DSG1, SERPINB8, CDKN1A, CHAC1, FABP4, CEACAM5

Decreased expression (249):
SIRT3, PCP4, CHKB, CHI3L1, POLR2D, ZBTB18, STEAP1, G0S2, LYN, SPOCK1, EPHX1, ID4, TXNDC9, GLUL, PPP1R13B, ABAT, CLU, COMP, THBS4, GFOD3P, RGCC, HNMT, HSPA1A, GCA, RHOB,
ABHD6, BPHL, POLR2L, ENPP4, TUBB2A, SHTN1, CTSZ, RAPSN, ELOVL5, GUCY1A1, ICAM2, RNF130, RPA3, HAT1, IGFBP5, COBLL1, PENK, DIXDC1, TYROBP, DDAH1, H2AC6, CLDN3, LST1, ENPP1, AZGP1,
AQP9, GPSM2, PF4, EEF1E1, GMPR, CCL4, ACSL1, PPBP, RTN1, FADS1, TNFAIP6, FPR1, FIS1, BGN, SNRPG, GSTM3, TM7SF2, ITGAE, CYP1B1, ADK, MPP1, GTPBP8, CLCN4, TICAM1, COL18A1,
CLEC4A, HMGB1, ICA1, DHCR24, BTF3P11, PRKD1, ACKR3, PRUNE2, AIF1, ARG2, PAK1IP1, METTL5, ELN, NMU, ZFP36L1, PDCD10, EXPH5, MLF1, KIF1A, CRIP2, SAT1, ASRGL1, GPX4, ZNF423, TSPAN6,
PPP1R1A, CRLF1, CMC2, PSMD13, MAPT, JUND, AMACR, DHDDS, ARHGAP29, AREG, RNF13, SORBS2, CDO1, NNMT, NINJ2, SAC3D1, TIMP3, NFATC3, MNDA, ORC4, SLC5A6, FASN, TRIM8, RGS10, ZBTB20,
SKAP2, SYBU, LTBP2, RARRES2, TMSB15A, NFE2L2, ACSM3, TMEM176B, CCN3, POLR1D, MT1M, TALDO1, ADGRA3, LTB, LYZ, DDR2, GPR183, LEPROT, H1-0, RAB32, RBX1, MANSC1, ALPK3, BANK1, CELSR2,
PRR7, SFRP4, MT1E, SMPD1, PHYH, H2AZ2, C5AR1, ANXA3, CD9, PLIN2, FAAH, LMAN2L, LIMCH1, ZBTB16, NEFH, SERPIND1, TGFBI, LHPP, CKS2, SERPINA1, CST3, CRYAB, MIOS, ST18, RUBCNL,
CAMK1, RAB11FIP2, RLN2, TNFAIP8, FOLH1B, RAD21, NAV2, CEMIP, CIT, IDH2, MYCL, MARCHF2, GSTT2, GSTT1, SULF1, GLB1L2, CRY1, INHBA, DCXR, ABHD2, KDELR3, PDLIM7, LGMN, NPY, LEPR,
VPS37C, ACSM5, ZDHHC4, LILRB2, ZNF544, ADGRF5, WIPI2, MRPL57, PACSIN3, RNASE6, WASHC3, FKBP1B, HSPB7, RAB23, SLC25A14, PLPP3, SIM2, STEAP3, PLA2G7, GSTO1, VCAN, SDHAF3, ETNPPL, LSM2, SIGLEC15,
CD2, CUX2, ATP8B1, NKX3-1, HPN, ITGBL1, SCD, CUEDC1, MAFB, ITGA2B, CDC14B, IMPA2, TGM2, HGD, VARS1, SORD, NUDT11, NR1H2, LIPT1, AOC1, MERTK, BCL2A1, PRDX3, HCRTR1
